Organism: Homo sapiens
Source: Harmonizome dataset CMAP Signatures of Differentially Expressed Genes for Small Molecules
Set type: small molecule perturbation
Association: gene-small molecule associations by differential expression of gene following small molecule perturbation
Measurement: gene expression by microarray

Increased expression (99):
MBD3, CYP3A5, EFNB3, B3GNT4, ACSL5, RUNDC3A, PKD2L2, RPGRIP1L, KSR1, DCHS2, ABCC3, PROZ, KIF13A, ALS2CL, ANGEL2, PLA2G1B, DNAJC4, RAPGEF5, EPHB2, ACOX2, LYVE1, FOXP3, FRMD4B, MAOB, AAGAB,
CDC14B, MYH14, SPP1, CLEC2B, NEK9, DDX28, C8A, MMP25, PAPPA, FGF13, PIGO, AIM2, SRSF7, SH2D3A, PER1, ZNF639, NOX5, AHSP, LPL, FBXO40, TBX6, SETBP1, SPRR2B, PML, DCTN1,
CAMKK2, WHRN, CD28, GPR85, RPS6KA6, IL24, MOB3B, FSTL3, MCTP2, ZSCAN2, RELN, STAC, SIT1, IGFBP5, ADAM3A, INSR, SIRT5, SIGLEC8, RNF126P1, VPS45, PCDH1, SPHK2, ZNF862, PRND, DGCR8,
SHANK2, C1QL1, KHDRBS1, KCNH2, RNF208, SLC7A8, TRIM10, CTIF, GNG7, PBX2, PARVA, TUBA3C, BAZ2A, APOC4, CYP4F8, FOLR2, TASL, CALD1, ZNF440, EYA3, IGHA1, KCNAB1, CD47, TNK2

Decreased expression (96):
- ALOX15 (arachidonate 15-lipoxygenase)
- ALPK1 (alpha kinase 1)
- ANXA2P3 (annexin A2 pseudogene 3)
- ATAT1 (alpha tubulin acetyltransferase 1)
- C1orf159 (chromosome 1 open reading frame 159)
- CAPN15 (calpain 15)
- CCDC134 (coiled-coil domain containing 134)
- CFD (complement factor D)
- CHST11 (carbohydrate sulfotransferase 11)
- CHST8 (carbohydrate sulfotransferase 8)
- CLSTN2 (calsyntenin 2)
- CNKSR1 (connector enhancer of kinase suppressor of Ras 1)
- CRIP1 (cysteine rich protein 1)
- CSTA (cystatin A)
- CTC1 (CST telomere replication complex component 1)
- CYP2B7P (cytochrome P450 family 2 subfamily B member 7, pseudogene)
- DEAF1 (DEAF1 transcription factor)
- DIXDC1 (DIX domain containing 1)
- DRD1 (dopamine receptor D1)
- EPN1 (epsin 1)
- ERN2 (endoplasmic reticulum to nucleus signaling 2)
- ETV6 (ETS variant transcription factor 6)
- FAM169A (family with sequence similarity 169 member A)
- FBXL7 (F-box and leucine rich repeat protein 7)
- FKBP1B (FKBP prolyl isomerase 1B)
- FRK (fyn related Src family tyrosine kinase)
- FRMD1 (FERM domain containing 1)
- GADD45G (growth arrest and DNA damage inducible gamma)
- GEMIN8 (gem nuclear organelle associated protein 8)
- GFI1 (growth factor independent 1 transcriptional repressor)
- GMPR (guanosine monophosphate reductase)
- GNA15 (G protein subunit alpha 15)
- GNAT2 (G protein subunit alpha transducin 2)
- GNG3 (G protein subunit gamma 3)
- GPR27 (G protein-coupled receptor 27)
- GRB7 (growth factor receptor bound protein 7)
- GTPBP2 (GTP binding protein 2)
- HAMP (hepcidin antimicrobial peptide)
- HELZ (helicase with zinc finger)
- HERC3 (HECT and RLD domain containing E3 ubiquitin protein ligase 3)
- HOXC4 (homeobox C4)
- IL2 (interleukin 2)
- INTS11 (integrator complex subunit 11)
- JHY (junctional cadherin complex regulator)
- KBTBD11 (kelch repeat and BTB domain containing 11)
- KCNK12 (potassium two pore domain channel subfamily K member 12)
- KCTD7 (potassium channel tetramerization domain containing 7)
- LIN7A (lin-7 cell polarity scaffold A)
- LLPH (LLP homolog, long-term synaptic facilitation factor)
- MALL (mal, T cell differentiation protein like)
- MNS1 (meiosis specific nuclear structural 1)
- MSI1 (musashi RNA binding protein 1)
- MTA2 (metastasis associated 1 family member 2)
- MTERF1 (mitochondrial transcription termination factor 1)
- N4BP3 (NEDD4 binding protein 3)
- PDE6C (phosphodiesterase 6C)
- PGR (progesterone receptor)
- PHC1 (polyhomeotic homolog 1)
- PLA2G3 (phospholipase A2 group III)
- PNPLA6 (patatin like domain 6, lysophospholipase)
- RFXAP (regulatory factor X associated protein)
- RIGI (RNA sensor RIG-I)
- RNF2 (ring finger protein 2)
- RPL10L (ribosomal protein L10 like)
- RPL23AP32 (ribosomal protein L23a pseudogene 32)
- S100A7 (S100 calcium binding protein A7)
- SCN1B (sodium voltage-gated channel beta subunit 1)
- SLC12A8 (solute carrier family 12 member 8)
- SLC12A9 (solute carrier family 12 member 9)
- SLC22A14 (solute carrier family 22 member 14)
- SLC29A3 (solute carrier family 29 member 3)
- SLC3A1 (solute carrier family 3 member 1)
- SLC5A5 (solute carrier family 5 member 5)
- SLC67A1-AS (SLC67A1 antisense RNA)
- SLIT2 (slit guidance ligand 2)
- STK16 (serine/threonine kinase 16)
- SYNC (syncoilin, intermediate filament protein)
- TFAP4 (transcription factor AP-4)
- TFF2 (trefoil factor 2)
- TGFBR1 (transforming growth factor beta receptor 1)
- THRAP3 (thyroid hormone receptor associated protein 3)
- TLN1 (talin 1)
- TPST2 (tyrosylprotein sulfotransferase 2)
- TRAF2 (TNF receptor associated factor 2)
- UNC93B1 (unc-93B1 regulator of TLR signaling)
- USP19 (ubiquitin specific peptidase 19)
- VEZT (vezatin, adherens junctions transmembrane protein)
- VPS9D1 (VPS9 domain containing 1)
- VWA1 (von Willebrand factor A domain containing 1)
- XYLT2 (xylosyltransferase 2)
- ZNF205 (zinc finger protein 205)
- ZNF34 (zinc finger protein 34)
- ZNF446 (zinc finger protein 446)
- ZNF484 (zinc finger protein 484)
- ZNF516 (zinc finger protein 516)
- ZNF696 (zinc finger protein 696)

Gene set: 3-hydroxy-DL-kynurenine-5641
